Gene list: CRCGN015_MCF10A.TP53.M_24H:A09
Species: Homo sapiens
Database: Harmonizome dataset Carcinogenome Chemical Perturbation Carcinogenicity Signatures
Description: potassium 1h-indol-3-yl sulfate 11.59 um perturbation at 24 h in MCF10A.TP53.M (Carcinogenome)
Set type: small molecule perturbation
Association: gene-small molecule perturbation associations by differential expression of gene following small molecule perturbation
Measurement: gene expression by L1000 assay

Increased expression (39):
TIAM1, PPARG, ANO10, RPL39L, TIPARP, ACAA1, CNRIP1, NCK2, MAST2, HMOX1, CCNF, TXNRD1, LYRM1, TCTN1, LGMN, TGFBR3, TSPAN7, SLC20A1, HBA1, IER3, EPCAM, GADD45A, IKZF1, MTHFD2, AGO2,
EPHX1, PRSS3, SLC39A4, LSR, REEP4, PCOLCE, PSTPIP2, COX6C, RPIA, SCML1, CARM1, DUS1L, TIMM17B, BCL10

Decreased expression (93):
WASHC4, KRT14, PCNA, HSPA8, HMG20B, GRWD1, TRAPPC3, GADD45B, IDH3B, NGRN, ITPA, LAMTOR5, PACSIN2, NOPCHAP1, ZNF219, EXTL2, DRAM1, MKKS, LRRC36, TLK2, TMEM230, SNRPB2, RFX2, HIF1A, CYTH2,
KCNJ12, CRNKL1, AGBL2, RPA3, C1QL1, ACTR5, MYBPC3, KRT37, NEIL1, ARRB2, UFC1, NPPB, SERPINB10, AOAH, STATH, PIK3C2B, ESF1, B3GNT4, HBD, DNAH6, CNTLN, CDS2, LIMD1, TSNAXIP1, ADAM20,
TRMT9B, UGT2A1, CCDC186, STX11, YPEL5, STX7, RBBP9, PRKAA2, TGFBR1, TRAFD1, ARHGAP24, MKS1, KLK15, TP53, TMEM120B, SCHIP1, GNPTAB, RAG1, SLC35F5, ZNF778, ITPR1, NDST4, FAM76A, INPP5B, HTN3,
CLCN6, HTR6, BNIP3L, ADPRH, CLDN9, MSMB, RIMS1, HTN1, CCN5, GP9, ARMCX4, RARRES2, EP400, SP4, RARS1, CRYGB, ARHGAP5, ARHGEF28
